Set: GSE255680_2_v_3_igf2_mouse
Species: Mus musculus (genes given as human orthologs)
Database: Harmonizome dataset RummaGEO Gene Perturbation Signatures
Description: raw264.7 cells ctrl vsv cell line wildtype infection vs raw264.7 cells igf2bp3 ko vsv cell line knockout infection (RummaGEO, )
Study: GSE255680
Link: https://rummageo.com/term-search?q=GSE255680
Set type: gene perturbation
Association: gene-gene perturbation associations by differential expression of genes across RNA-seq samples from NCBI GEO
Measurement: gene expression by RNA-seq

Increased expression (1089):
TMEM26 NFYA H1-0 C1orf159 PFKP PNISR TUBE1 ICE1 PSMG3 DOK2 CDC14B TIFA STAT6 ATG16L1 CGAS NSUN4 SOAT1 ARRB1 EPM2AIP1 TUBA1C PIK3R3 ST6GALNAC4 MITD1 NEMP1 TBC1D13
MID1IP1 TMEM170B ARHGAP5 MRPL49 MATCAP1 TICAM2 WTAP SLC61A1 CYBB TAB2 POGK SAMTOR RASSF4 TAP1 NFXL1 ZBED3 NDUFAF4 TBC1D14 ALDH1L2 KAT14 SLC39A6 SLC31A1 SCAMP2 BBX MYBL2
MLEC TRIM56 FASTKD5 CCNQ ELF4 GAN PCED1B GPR179 IFIT2 ETNK1 TBK1 TPRA1 ZDHHC5 CD14 EED ERCC6L NDRG2 CP ESCO2 HOXB7 CRK FAM76B GALNT7 NDRG1 TM6SF1
ERP29 FXYD1 RAP2B ADPGK NAIF1 BUB1B HCAR2 H6PD UBA7 HILPDA PBRM1 KDM5C STARD5 KCNJ2 ZNF22 TEFM C7orf25 ABHD13 PPP1R15B CHST1 PRKCI ST8SIA4 ATP2A2 SLC30A1 KDM3B
SLC60A1 PLEKHA1 DHCR7 ZCCHC8 DHRS9 SNX10 AAGAB ABHD18 TGFBR2 XAF1 CDKN2C MAGT1 PARP11 ANKRD28 TCIRG1 ANKRD10 NEURL1B FEM1A ITM2C SREK1 EIF1AD KNL1 DVL1 SLC35E3 SDF2L1
ZBTB25 INTS7 PLOD1 AMER1 HCK BST2 AP5S1 USP48 GPAM FZD7 ZNF397 UBE2Q2 ARF6 PPME1 MARS2 NUFIP2 CAPN5 KLHL21 LGALS9 TRIM26 CCNG2 SP100 FADS6 IRX2 LFNG
MAFG AEN HMGCS1 C3orf70 ID2 RUSC1 IRF5 ZNF710 UBE2Z CHTF8 GFPT1 RNF145 SIX5 RPP25L DCAF7 CCDC71 SLC16A10 ID3 CEP170 NRP1 RSBN1 RPA2 SPNS1 PTGIR HK2
TOX4 SLC20A1 ALDH5A1 RNF24 RAB24 DERL2 CDC25B MTHFR PLCB3 CITED2 GPNMB FGF11 KCNK13 PRC1 RAB14 CYP51A1 SLC43A3 FAM216A ALPK1 ATXN7L3B CCDC127 FAM78A STOM BRPF3 SESN1
CCDC32 ENSA SON TICAM1 TOPBP1 HAUS6 RAD54L PATZ1 NSD3 CHAF1A TIMP1 RGS11 PARP12 SAFB2 PPP4R3B HAP1 ATXN1L HEXIM1 GNA13 MAN1A2 POLR2A CCDC163 FCGR1A KAT7 IRF9
GRIPAP1 MAPK9 MAPK14 EFR3B RNASE4 NOL9 UBP1 WDFY2 CYB5B CLCN3 CDCA4 APOBEC1 FGF13 RAPH1 RIGI BCL9 CLSTN3 PGRMC2 TP53RK WIPF1 MAT2B RNF139 ITPRIPL1 PIGC CMTM4
TMEM181 RBM15 SLC6A13 SUPT20H FOXK1 PRR14L PHAF1 ESPNL SIRT4 CRY2 TNFRSF11A NDUFAF1 ERO1B SLC16A3 MIB1 YEATS4 DDX24 SLC12A9 CLK2 C4orf46 RAD1 KLF16 BLOC1S4 MAP2K7 THEMIS2
PSMD5 ORAI3 EIF2AK2 INSIG1 VPS37A IFIH1 USP25 NSD1 TTI1 ULK3 TMEM64 IREB2 ANKLE1 TTLL4 EGLN2 NSD2 NAB2 ZNF445 IFRD1 MAPK1IP1L RIN1 IL6ST IKBIP MCL1 DNA2
ME2 DOLK ARFGAP1 SLC6A6 UBFD1 SLC25A22 RNF44 ADO PLPP1 HSPA8 FEN1 CNTNAP1 MYADM ORAI1 SLC38A2 TXLNA FOXRED2 GNG12 HJURP ARMC1 TRIM25 MGAT2 ATP1A3 ZNF800 C1orf74
ANKRD16 RNF113A ARHGEF39 AK4 LONRF3 TNFRSF1A MACIR MRM3 SGO2 MAVS ITPK1 PLEKHM3 TNPO1 NAA40 KLHDC10 RHBDD1 ODC1 WDR82 RHNO1 SLC33A1 INIP THAP11 PKP2 SZRD1 VPS26B
BAG4 MTMR1 ZNF263 OR5I1 TBC1D20 C6orf62 WASHC4 IRF7 MTMR3 FGD2 MRPS2 MARK4 STK38 IL15RA MCF2L FBXO5 SLC1A4 DCAF5 STAM SH2B3 LUC7L3 ZNF652 GGTA1 TCF20 RBL1
MASTL ZBTB7B FLT1 ATP2B1 S100PBP KNOP1 GPR180 DESI2 CDK1 SLC43A2 RUSC2 SAP30 FAM217B CNOT6L DMXL1 RAB34 CDC25A ZNF219 AAR2 PSMB8 NFIL3 JMY IRF8 SETX DNAJC3
MED1 ZNF329 ZIC2 GOLT1B DCAF12 PDP1 SLC25A46 WDR91 TSLIG2 PTCH1 DMWD RTP4 KEAP1 SLC5A3 MEX3A PIKFYVE MARVELD1 TAOK2 BRPF1 BCAT1 PIP4P1 TNIP2 CDK6 KBTBD11 REC114
ACBD3 ZNF768 ZCCHC2 TIPARP C1orf198 DNAJB1 MPZL1 HIVEP3 PARD3 LDLR USP36 CHCHD4 RAB3A RPN1 BLCAP SLC44A2 PEAK1 STARD4 TCEANC TPRN ADAMTS10 YTHDF2 TOB1 FEM1B CREBZF
LY86 ELOVL1 IP6K1 METTL25B ADM ATF5 CPSF4 SLC12A7 TLR7 MVD FAM111A ERO1A BLTP3A SLC39A14 ZFYVE19 HOOK3 NUP62 RNF26 TULP4 PI4KB MBNL2 TOR3A ZDHHC18 MBD1 DNAJC5
MAZ PKD2 SIN3A PEX11B CIPC E2F7 TTC3 DDX17 SP1 HPDL PANK1 RUMY1 PCGF5 HMOX1 METTL17 TRIM21 TMEM97 VAMP1 SINHCAF SRPRA LDB1 TLNRD1 TBC1D24 PSRC1 PHACTR4
C2orf69 NMRK1 MTX3 MX1 CEP85 KMT2D FGD3 NSL1 CDIP1 FAM193B RSAD2 REXO4 IL21R TRIM14 STXBP1 RPUSD2 SAMD9L GNB1L CERS6 OLFM1 PANK3 ZNF451 UBXN7 UBA6 PCGF2
KIF5A C1orf216 FBXL5 GTPBP2 IRF2BP1 GOPC MYSM1 MLLT11 ZNF512B KIF24 CEP164 DAG1 ZMYND19 SERPINE1 URB2 CDKN1A TYSND1 MSL2 TOR1AIP2 GTF2I BMPR2 MFAP3 PTDSS2 CNNM4 ETS2
NF2 CEP192 GPR183 TOR1B SUV39H1 KIAA0232 RETREG2 IRF3 OPA3 SLC16A1 TREML2 CTSH NRP2 ATP8B2 ANTXR1 SIK2 FAM8A1 TMEM245 HS6ST1 ZNF740 TOR1AIP1 TIMM29 FAM110A SLC37A2 PSME2
ITPR1 KCNK6 WEE1 PHF23 NUP153 FBXO45 RBM26 ELOVL6 CEBPG SMYD5 RGL2 UBN2 GEMIN6 CLN5 TRUB2 EVL AAK1 UHMK1 NFE2L1 SLC9A1 SH3BP2 ADCY9 RCOR2 PRMT6 TMEM127
CYB561 CNNM3 RCN1 ID1 METTL4 SPINDOC LRRC45 CDV3 USP37 PAF1 JDP2 GTF3C4 RHOF SEPHS2 INAFM2 POLR1G PRDX2 SLC25A37 GLRX CX3CR1 FLRT2 ZNF146 FLI1 SRGAP2 ALG11
PLCB2 CEP68 PUM2 MSMO1 RALB KDM7A PITPNC1 AURKB ACVRL1 DCSTAMP ITPRIPL2 TMEM168 PARD6A RAB29 PXDN TUBB4B ARHGEF11 EPSTI1 NFATC3 YEATS2 FAM174A HMGA2 CCNL2 FNBP1 ETV5
TMEM268 ILRUN APPL2 COA5 AMIGO1 AKAP11 PCED1A DGKD CCDC137 SBNO1 CWC22 TBL2 RSRP1 PRDM2 DCP2 SPRED1 SIX1 TUG1 TATDN2 YRDC BARD1 FUT8 NKRF TIGAR ARFGAP2
PID1 BEND4 CDC7 NKTR AHNAK ARL4A PDK1 AGPAT5 DCK CNOT2 PDXK NAF1 ZBTB14 TWNK MCPH1 ABCC5 SLBP CNOT9 ZMAT3 RIOX1 TIMM10 INTS6L TRAPPC14 LRP8 HASPIN
VKORC1L1 MADD PRP4K B4GALT7 PDCD1 CELF1 SIAH1 SIGLEC1 RBBP5 ADAR CDKN1B SMCR8 LZIC NCK1 RLIM KIDINS220 PPP1R26 NR3C1 PAXIP1 FBXL3 ARL6IP6 CARD9 ATXN7L3 FOXJ3 SRRM2
CPSF6 DMXL2 PGM2L1 YWHAG ABRAXAS1 NGRN SDC3 RIPK1 RNF19A ATF4 RNF4 TNFAIP1 CDCA7 DNAAF3 SLC25A36 CENPB PGAP1 ISG20L2 TRIM27 TBP SFT2D2 ZNF324 SLC1A5 BAZ1B KCTD20
DTX3L RNF168 RDH13 TMEM11 ATF7 GPATCH8 DNAJC27 BAG2 SMG7 AGRN RNF213 TRAPPC5 ZNF655 PPM1L ZNF24 PUS1 HELZ2 RBM12B UBE2L6 CA12 EMSY CMPK2 CYBC1 MYO9A NECAP1
PANX1 ENDOD1 NR2C2 CENPF SFI1 TENT4B POLH BTG1 MLXIP AFDN YDJC ATL3 CCDC134 CRLF3 PIGM STAT2 OTUD4 HIF1AN FIGNL1 RAP2A PCDH7 RNF34 CCDC82 PLCB1 SOCS4
CDAN1 SLC35C1 SGO1 GCLC SLC39A7 TRIM41 SLC41A1 CBX4 LRCH3 DIPK2A PPIF RBPJ CLN8 ZFP36L1 CCNE2 ARAF MBOAT7 PRRC2C DYNLL1 NCF1 FAM20B SPC25 HIP1 CDK2 CCND1
FBXO42 C6orf136 LIG3 YTHDF1 TRIM35 HCFC2 CLIP2 PBX2 ADARB1 ILF2 BHLHE41 YTHDF3 FBXL14 TRIM59 MAPK7 MLLT3 ABL2 SHFL TET3 CRKL LDLRAD3 ZFHX4 DNMT3A CGGBP1 SLC36A4
ZIC5 SLC35A2 SPICE1 SNX27 RAB5B WDR13 SENP3 ZDHHC14 PFKFB3 NDST2 RGP1 ZNF609 USP45 TOE1 XRCC2 RHEB CD300LB PWWP2B IFI35 ITPKB LAYN CCNF STC2 C5orf22 OGFR
TMEM229B NAMPT TBC1D25 ACAP2 SCAF8 SLC7A1 USP18 ANKRD34A UMPS MIMS1 RBM4 SQLE EHBP1L1 LRRC75A MDC1 ENO2 HELB TMED8 CYTH4 AXIN1 CTNND1 EML4 TRIB3 TMEM186 SACS
PNPT1 ASXL2 DHX58 METTL21A EVI2A SLC29A3 CSTF2T IFI44L PI4K2A CDCA5 TSLIG3A AP5B1 ZNF687 CBL NMI PAQR7 ZBTB9 SLC25A1 TNKS ZNFX1 CASC3 SLC19A1 MDM4 CRYBG1 KLF10
SURF4 SART3 PJA1 C5orf24 EAF1 TIFAB AIRIM ZRSR2 VCPIP1 BRCA1 SRPK1 TRAFD1 ZNRF3 NEK9 KCTD9 UBE2G1 IRF2BP2 PRKAB2 USF3 BCL2 PIP4K2B ZNF839 TNIP3 LSM10 PIGA
XBP1 FBXL18 PATL1 CKAP4 JMJD6 ADAM8 ZNF770 FNBP1L FLVCR1 TNFAIP8 PLEKHF2 SLC4A5 ZC3H7A AZIN2 ITPRID2 P4HB CBX5 STAT1 SERTAD2 ASPH ZBTB12 BID DYNLL2 GYS1 PYGO2
RFX5 LPIN2 ZSCAN22 CHPF2 SLC7A6 P4HA1 ENTPD6 AEBP2 OAS3 PARP14 MTMR4 RRP8 SNX33 RNF114 TMX4 RNF220 CHAC1 CDR2 KIF21B SASS6 NFAM1 ORMDL3 DDX28 BOD1 MUL1
TMEM185B ZNF280B MNT CDC42SE1 MAT2A TENT4A PARP9 SEC24C ASDURF LARP1 DRAM1 POU2F1 KCTD21 RANBP3L PGM1 SLC2A1 DTL CD72 BRME1 AREL1 DPF1 CACNG8 INCENP QARS1 DNAJC16
RASGRP4 G2E3 HPS6 AKIRIN2 DCTD KLHL9 EDC3 DGCR8 TOB2 FSD1L SHB UBE3A NXPE3 CAPN15 SLC26A2 MBP TLR4 POFUT1 CCDC88A ZNF692 TAF5L TOP2A BCL7A NXT1 ARGLU1
STARD7 HINFP TSC22D1 LGALS3BP SAMD1 BNIP3 SCOC UBE2T LENG8 SLC25A40 DAXX PNRC2 ZBTB33 PREB OGT AKAP10 GID8 ADIPOR2 RRS1 MED22 ALKBH5 NPL GUCD1 EID2 YOD1
TMEM248 LUZP1 CMTR1 TRMT2A DHCR24 DMPK ZBED4 WNK1 CCNB1 TDRD7 ISG15 SIAH2 STX16 SLC12A2

Decreased expression (439):
ABCE1 ACACB ACAP1 ACO2 ACRBP ACVR2A ADAM10 ADAM17 ADCY2 ADIPOR1 ADSL AKAP9 AKR1B1 ALOX5 ALYREF AMFR AMPD1 ANKHD1 AOC3 APOE APP APRT ARHGAP15 ARHGAP24 ARHGAP25
ARHGAP31 ARHGEF19 ARID4B ARID5B ASB2 ASB4 ATIC ATP1A1 ATP1B3 ATP5F1A ATP5F1E ATP6AP1 ATP6V0A1 ATP6V0E1 ATR ATXN10 BAG6 BANF1 BBC3 BCAS3 BCL2L11 BEND6 BIRC2 BMAL2 BPIFB6
BRAF BRSK1 BRSK2 BSCL2 C2orf42 C3AR1 C5AR1 CA2 CAGE1 CAMK1 CAMK2D CAPN2 CARD6 CBFA2T3 CCDC141 CCN1 CCND2 CCNL1 CCT5 CCZ1 CD109 CD302 CD33 CD80 CD83
CD9 CDC16 CDC20 CDC5L CDK5R1 CDK5RAP2 CENPE CFAP251 CFAP53 CFAP70 CFD CFP CHD2 CHD4 CHD8 CHKA CLDN7 CLEC2L CLIC4 CLK1 CLTB CNKSR3 CNTLN COL11A2 COLEC11
CORO2B CPSF3 CPT1A CREB5 CRYBG3 CSF3R CSTPP1 CTSK CTSZ CYB5R3 CYFIP1 CYTIP DAZAP2 DDX39A DHFR DHX38 DHX40 DIP2B DISP1 DLX4 DNASE1L1 DNMBP DOCK1 DOCK10 DOCK2
DOCK4 DROSHA DST DUSP1 DUSP16 DUSP6 DYRK1A DYRK4 EDIL3 EEF1A1 EFCAB5 EFNB2 EGR1 EGR2 EHD2 EHHADH EIF3D EIF3F EIF3H EIF4G3 EIF5A ELMO1 EMD EMILIN2 ENPP4
EP300 EPC1 EPG5 EPHA2 ERCC5 ERP27 ETV3L EWSR1 EXOC4 EXOSC10 FAM107B FAM170B FAM184A FAM193A FAM50A FAM91A1 FBXO4 FGF7 FHDC1 FMNL1 FNDC3B FOXH1 FTH1 FTL GAS6
GDPD2 GGN GLIS1 GLP2R GNAS GNS GON4L GOT2 GPR132 GRAMD1C GREB1 GTPBP10 GUSB HACD2 HADHA HAVCR2 HELZ HERC1 HES1 HEXA HIC1 HK3 HNRNPC HRK ICAM1
ICOSLG IER5 IGF1 IGF2 IGF2BP3 IGF2R IL10RA IL17C IL20RB IL2RG INTS13 IQGAP1 IRAK3 ISCU ITGAL ITPR2 JADE2 JAK1 JHY JMJD1C JUN KANSL1 KAT6B KCND1 KCNQ4
KDM6B KIAA0930 KLF6 KLHDC7A KLHL6 LAMP1 LCN6 LCP2 LDLRAD1 LGALS1 LGMN LGR4 LIX1 LRCOL1 LTB LY9 LYN MANBA MAP3K8 MAP4K4 MAPK12 MCM2 MDM2 MIDEAS MINDY3
MIPOL1 MRPL52 MSH2 MSH3 MSN MTTP MUC19 MYBPC3 MYH7B MYLK MYO6 MYOCOS MYOF MYOM1 NAPB NAV2 NCAPD2 NCAPH2 NDNF NEK10 NEO1 NEURL3 NEUROG2 NFKB1 NFKBIA
NFKBIE NFKBIZ NHP2 NIPBL NLRC4 NOLC1 NOPCHAP1 NOXRED1 NPM2 NUAK2 NUP205 OXCT1 PABPC1 PACSIN2 PALS2 PARVB PCBP2 PCF11 PDE4B PDGFB PHF12 PIK3C2A PLEK PLEKHA6 PLP2
PMAIP1 POGZ POLG2 POR POU2F2 PPARD PPIC PPP1R10 PPP1R15A PRCP PRKDC PSAP PSD PSD4 PSMD1 PSMD8 PTGS1 PTGS2 PTMA PTMS PTPN22 PTPRC PYGM RAC2 RAD21
RAI14 RALGDS RAPGEF2 RASGEF1B RBFOX1 RBM3 RELB RESF1 RETREG1 RHOC RICTOR RPL11 RPL13A RPL18A RPL19 RPL32 RPL4 RPL41 RPL8 RPS27A RPS3 RPS5 RPS6KA2 RPS9 RPSA
RUNX1 SART1 SDCBP SETD2 SEZ6L2 SIDT1 SIGLECL1 SIK3 SLC18A1 SLC25A5 SLC3A1 SLC7A8 SLCO2B1 SMAD1 SMPDL3B SNRPD2 SNX14 SOD2 SORCS2 SPAG1 SPATA13 SPINK14 SPINK5 SQSTM1 SRGN
ST18 ST6GAL1 ST7 STPG3 SUN2 SYK SYT6 TACC1 TAGAP TANC2 TARS1 TBX2 TBXT TCTN2 TECPR1 TFDP2 TFEC TFRC TINCR TJP2 TLR2 TM7SF3 TMBIM6 TMEM176A TMEM236
TMEM273 TMSB4X TMTC1 TNF TNFAIP3 TNFRSF10B TNFRSF13B TNIP1 TPD52 TPM1 TRAF1 TRIO TRPC4 TRPS1 TSPYL4 TTC39B TUBA1B TXNIP TXNL4A UBR4 USP42 USP47 UTP20 VAC14 VAV1
VIM VPS13C VPS13D WASHC5 WDFY4 WNT8B YBX1 YWHAZ ZAR1 ZC3H12A ZEB2 ZFP36 ZFX ZNF622
